Organism: Homo sapiens
Source: Enrichr library L1000 Kinase and GPCR Perturbations
Set type: genes differentially expressed after knockdown, knockout, mutation or overexpression of the named gene
Resource: https://clue.io/

Up-regulated or higher (300):
TIMM23, ALX3, CPN2, HRC, CHD7, ZNF79, ANKMY1, SLC16A8, TSC22D4, ZSCAN9, MAP3K20, TKTL1, PTCD1, QPCTL, GTF2E1, YEATS2, FOXO4, DOT1L, NR5A1, PSMB4, KLHL1, LRP12, SGSM3, RPS15, TPSAB1,
RPL7A, RPL21, KRT75, MASP2, AQR, PMS2P2, NEK9, PRDM5, PYHIN1, TRAF3, RPS13, ZNF292, ACSM1, TWNK, H3-4, SNU13, ABCA4, HES1, FBXW2, RIMS1, PRKRIP1, KCNB2, TEFM, METTL5, TNK2,
SNRPC, VPS13A, FCGR1A, PRO2964, RRP9, POM121, UMPS, PCNT, KCTD13, CCNJ, VPS28, GCNT4, WDR73, RPS27, ME2, KIRREL1, MLXIP, MOG, ZNF343, UBE2N, ADAMTS7, C6orf62, POU3F3, RGS12, RPS28,
VPS37C, IFT56, CHN1, AGXT, GALR1, MAML3, RPS4X, CLUH, KCTD17, NOTCH1, YTHDC1, ASB4, SLC16A10, ULK2, AP5M1, MECR, TRMT1, RNF32, ZNF407, MMADHC, SH3GL1, CDH15, RPLP1, RACK1, ZNF696,
LINS1, LOC100506469, OR1E1, RAPSN, HOXB3, MTF1, ARPC2, SENP7, HR, COL9A1, IFNW1, SPTBN5, C1orf159, CPA1, PRSS1, RPL23AP7, SSTR3, MRNIP, SUPT20H, DDX47, MARCO, RAB11FIP1, FAABTP, RAD50, RGS7,
FKBP6, AMOT, CKAP2, TBX1, KIR3DL1, NOL8, HES2, DRD4, CFAP410, URB1, TNFRSF8, HOXA4, NYX, N4BP2L2-IT2, PARL, SYCE1L, EPN2, TOP3A, RPIA, ANAPC1, ZPR1, VGLL1, AFF2, EEF1A1, ZNF506,
NUP188, CORT, PMPCA, TRIM66, RARS2, SAT1, EXT1, NOP16, SNX29P2, IGF2-AS, EFNA2, RPS18, MAGEB4, MAFG, PHF14, FLJ42627, ENOSF1, OR7C1, PATJ, LRP1B, CCDC40, SAP30L-AS1, ZNF135, MGAT3, RPS12,
KIR2DL3, LRRN2, LOC100499177, DUSP22, RPL32, RPL10, ACSBG1, TNRC6B, SEPTIN2, FBXW7, PNN, PCDH11Y, ZNF574, CRISP1, CYP2D6, ZNF675, BCL2, OBSCN, GLRB, KRT35, PTPRN2, HOXD9, QRSL1, FLJ11710, GPRC5D,
FLRT1, MGAT5, MYCN, LOC100287483, LOC399491, SLC25A14, RPL23A, OR2J2, BAIAP2, GSTCD, LYPLA2P1, TRAF2, UCK2, SEC14L5, SFSWAP, ATP8B1, TAF1A, ZNF576, ANGEL2, INTS7, RPS24, RFPL3S, HINFP, TAS2R14, TLE6,
HCG9, ZC2HC1C, ZNF589, NOX3, ATP6V1H, XKR8, FUT2, APOOL, GPR21, ARAP2, LOC100272216, ITGB1, NUDCD3, CCKBR, GNRH1, GTF2E2, SDHB, RPS19, MRPL19, TNNT2, EIF3B, ZFHX2, KRTAP1-3, CYLC2, GPR12,
SUGP1, IGFALS, TRMT2B, KNL1, COG5, GEMIN6, ENGASE, CCDC181, AGK, SMOX, GARNL3, PDHA2, MED17, CFAP46, DGCR6L, KLHL29, RPL39, CCDC92, MAST2, RPL5, HCG4, B3GALT2, RANBP6, SH2B1, MTRF1L,
ZKSCAN8, RPS23, EMX1, HABP4, YY2, MAP2K7, TRAP1, EXOSC2, MED23, GPR85, LTN1, PPAN, LOC100093698, MLNR, RRP8, CEP290, GPR75, MYO16, PWP1, TXNL1, GRM7, H2BC8, PLEKHF1, RBM26, POLR2F

Down-regulated or lower (300):
MAN1A2, KRT83, SYT13, SLC6A2, LPAL2, APBA1, MRC2, TGFB1, TBX5, LILRB4, CLCC1, UBE2L6, TRAF3IP2, MAP3K12, CD300C, TAF6L, MOGS, ERMAP, LIME1, KLF3, FOCAD, ATP8B2, PBXIP1, IFT52, RHO,
BPNT2, TLR6, OTULINL, UNKL, KRT32, PLCL2, NRSN2, CAPN5, PIGC, FGF3, ANXA2, PBOV1, MGAT4C, BCAS4, GOLT1B, SORT1, ZNF335, ANO10, SNTA1, SLC7A11, DNASE2, SYT11, GPD2, GLP1R, TADA3,
HSD17B4, SLC5A4, SLC8A2, B4GALNT1, EFNB2, ASIC2, ADA2, SIX6, CDK4, PPARG, ZNF428, TMEM14A, ANXA5, IQSEC2, CLSTN1, MBOAT7, TRIM5, DIRAS3, PEX5, NBN, HRAS, HSBP1, SLC33A1, ZNF200, PAK1,
MICOS10P1, SIL1, TMEM214, B3GALT5, C11orf16, IL27RA, ADAM17, CACNG1, ARNT, TUBD1, TPD52L1, B2M, RPS6KA1, QSER1, SRRM1, RARG, PCYOX1, VCPIP1, SSH1, HERC3, RHOG, RPL27A, DSG2, NCKIPSD, CDC42,
GORASP1, NECAB3, MYL6B, GSTT4, RETREG1, LHX5, GABPB1, TBX10, TCP10L3, ETV5, PRDM11, GPC1, RAB30, ELAVL4, CALCRL, NRAP, MAN1B1, ACOX2, RSPH14, BFSP1, LYVE1, UNC119B, GABRA6, OSGIN2, PPP2R3C,
BTN2A3P, AP1B1, SORBS3, EIF4B, CD68, MTMR8, UBL4A, SLC9A7, TMEM135, PSMD4, CDC42EP4, ACE, TKT, SEC11A, PPP4R2, ADAM22, ATP13A2, BTBD2, TPRA1, AHCYL2, RNF40, FLT3LG, GHRHR, EFEMP2, SLC37A4,
CD5, MRPS22, TRIM62, BLVRA, AGPAT1, PRPF18, TBC1D10B, RPL28, B3GAT3, LRRC42, NRP2, HLA-C, SEMA4F, RPL15, RPP30, PRL, OCEL1, ASPH, MAB21L1, GPR3, SLC22A14, SPCS1, FKBP3, REEP5, RALB,
EMC9, EMILIN2, HLX, MAPK11, FIBP, HTR1D, PRR7, IGHV5-78, TBXAS1, RAD51, PDPN, AMELY, HFE, MAGEC2, CA7, PLK1, ADAM10, PRDX6, SHANK1, NABP2, LOC100131298, DNM1, G3BP2, HYI, IL12RB1,
IL22, RPL31, MICA, MXD3, TMEM123, PARVB, TMEM50B, SLC4A2, SF3A2, CAMK2B, CALHM2, DCAF11, HLA-DRB6, TMEM109, DHPS, FGD2, TUB, CFH, RNF41, NDUFAF5, RFC2, RAB4A, CLIP3, COPB2, UGGT1,
EYA4, SERGEF, ZNF580, WNT6, NEDD8, ARHGAP12, VAMP5, LRRC75B, LILRA1, INTS14, HSPA14, KDELR1, PEX19, SAC3D1, YIPF2, PRAMEF11, DRD3, NSL1, PRKCSH, UBE2S, BRMS1, GRID2, FAM114A2, ZNF226, SFRP4,
TUBB3, CENPB, ALDH3A2, CCDC70, APOBEC3G, PIGO, ENO2, PRKACG, RAB13, VIPR2, TMEM94, FKBP2, GGA2, FAM182B, GSTM1, CLIC4, UNC45A, GPR137, CSN3, ECHDC3, CLCN1, CORO2A, ORC2, OR1A1, COL19A1,
PCIF1, N4BP2L1, ERO1A, RNF2, RFC5, OR10C1, FGF23, BST2, ILK, CYBA, POLA2, TRMO, OSMR, WWTR1, PHLPP2, RPL13P5, SC5D, FABP4, IGF2BP3, HTR6, GAPVD1, PIN1P1, SLC17A4, MATN3, PAFAH1B2

Set: ADORA2B knockdown 96h A375
